Organism: Mus musculus
Source: Enrichr library RNAseq Automatic GEO Signatures Mouse
Set type: genes differentially expressed between conditions of a GEO RNA-seq study

Up-regulated or higher (250):
Lgmn, Anxa3, Samtor, Rpl19, Ube2m, Gpx1, Hcls1, Axl, Arhgdib, Fn3krp, Sdc3, Lrrc8a, Hk1, Itga5, Sap30bp, Slc11a1, Hexb, C1qb, Olfml3, Fam177a2, Clptm1, Dusp3, Ndufs8, Snf8, Midn,
Prelp, Arhgdia, Tmsb10, Plin2, Cd84, Wdr1, Lgals3bp, Fuca1, Creg1, Gna11, Pabpc1, C1qc, Lgals1, Rpl23a-ps3, Gm2a, Apbb1ip, S100a11, Rpl17, Cygb, Dhrs1, Plekhb1, Msn, Bak1, Snrpg, Cxcl16,
Rab32, Pvalb, Itpkb, Gm5446, Rpl28, Mapkapk2, Prkaca, Plek, Palld, Fmod, Rpl21, Rps14, Gm5148, Septin9, Usp22, C4b, G6pdx, Ctsh, Irf5, Churc1, Vdac1, Dpysl2, Rps15, Rpl36a, Slc41a1,
Cd109, Cnn3, Dbi, Drap1, Eef1g, Eef1a1, Nmt1, Ctss, Sec61g, Rps7-ps3, Sumo3, Shisa5, Rpl11, Csf2rb2, Pura, Cd44, Sh3bgrl3, Eif3d, Lipe, D17H6S53E, Smad3, Hadh, Rps27, Wtap, Ube2e2,
Naca, Gapdh, Cd151, Gm4202, Hba-a1, Trem2, Eif4b, Slc7a8, Atp5pd, Aldoa, Rpl7a, Lgals9, Fcer1g, Fxyd1, Clec7a, Ly6e, Abhd4, Arsb, Ube2v1, Rps27a, Rps16-ps2, Tmem176b, Tpi1, H2-K1, Chi3l1,
Cyb5r3, Tubb2b, Ctsd, Ctsl, Rpl27a, Acsf2, Rps28, Pcdhgc3, Uba52, Rpl35, Uba1, Clu, Laptm4a, Man2b2, Glra1, Rnaset2b, Mrpl23, Mpeg1, Phpt1, Ifi30, Ggta1, Ndufa13, Laptm5, Tomm6, Naxe,
C3ar1, Ptpn6, Itgam, Pld3, Vim, GM11518, Rpl15, Rpl31, Gm13690, Actb, Grn, Klf13, Psme1, Psmc3, Serpina3n, Cbx3-ps6, Trf, Ccnd2, Pfn1, Fau, Ephx1, Fth1, Rab5b, Ppia, U2af2,
Blnk, Gnai2, Vat1, Gm15427, Gm29808, Ndst1, Atp1a3, Prss23, Gabarapl1, Anp32b, Fcgr3, Gm28437, Gabbr1, Abhd2, Rtcb, C1qa, Ubl5, Gstm1, Hnrnpll, St14, Pdpn, Gpr84, Nphs1, Gm4374, Rpl23,
Rps18, Lcp1, Ppp1r2-ps2, Rpl32, Ppp2r1a, Cd68, Gabarap, Slc39a1, Eef1a2, Vamp8, Rpl13a, Otub1, Ifitm3, Ass1, Ppm1h, Nckap1l, Cox6a1, Trim2, Rpl39, Spry2, Lasp1, Rpl5, Rpl10, Ctsa, Ndufb8,
Hexa, Eif5a, Rpl41, Gm13453, Synpo, Ddost, Psme3, Smo, Rpl12, Ctsz, Chmp4b, Rps11, Tagln2, B2m, Tnfrsf1a, H2-D1, Ptk2b, Uimc1, Eif4a1, Ezr, Tnfaip1, Apoe, Ltbr, Rpl26, Slamf9

Down-regulated or lower (250):
Rab5a, Tmem145, Cox7c-ps1, Zfp771, Il4, Tardbp, Rps12, Ktn1, Atp11b, Ankrd24, Inha, Rnpc3, Eea1, Gm10177, Dusp11, Slitrk4, Osbpl8, Myh10, Hnrnpa2b1, Mlh3, Tle2, Amy1, Epha10, Cox5b-ps, mt-Nd3,
Zc3h11a, Scai, Zfp932, Ccdc39, Rufy3, Col6a1, Golga4, Rab9b, Crocc, Gnas, Gcc2, Uba52rt, Unc13a, Gm38393, Scn3a, Gm4631, Pnisr, 5730455P16Rik, Tia1, Fbf1, Fam193b, Fnbp1l, Rock2, Dmxl1, Pds5b,
L3mbtl1, Slf1, Ttc14, Ankrd10, Gm15501, Lrrc45, Dzip3, Glt8d1, Reps2, Cep290, Atrx, Plcb1, Gm6565, Gm13370, Carmil3, Paxbp1, Gm10146, Pcf11, Kcnt2, Fut9, Gm7336, Zfand6, Exoc5, Rps27rt, Ogt,
Nktr, Pik3c2a, Unc13c, Matk, Abhd17b, Cisd2, Tcaf1, Tbc1d32, Sclt1, Gm20458, Prex2, Rev3l, Ankrd26, Smc5, Nap1l3, Gria3, Zfp692, Cplane1, Snrnp70, Cd46, Ints6l, Ccp110, Rabep2, Arhgap6, Rbm28,
Ppid, Gm10163, Rsrp1, Arglu1, Zfp711, Cdc5l, Sf3b1, Tra2a, Tasor, Leng8, Gm28035, Rsrc2, Tbce, Dnaja1, Ube2v2, GM20499, Rpl10-ps3, Golga1, Cacnb4, Syne1, Zdhhc17, Zfp638, Acap2, Far1, Matr3,
Zfc3h1, Mcf2l, Hba-a2, Rps27a-ps3, Xpo1, Hnrnph1, mt-Nd4l, Smarca5, Ralgapa1, Ptprd, Nhs, Smpd4, Zfp950, Pkd2l2, Smg1, Nek1, Ttc3, Golgb1, Pnpla3, Arhgef1, Vwa5b2, Glcci1, Luc7l3, AC152063.15, Nefl,
P3h3, Phf20l1, Igip, Rbm26, Rb1cc1, Gm4366, Unc80, Adam22, Plp1, Tasor2, Prpf4b, Ccnl2, Ubap1l, Col11a1, Tpr, Kcnt1, Tmx3, Fubp1, Ppp4r3b, Mtf2, Gm15446, Tjap1, Nvl, Krit1, Ccnl1,
Epha5, Crebzf, Ago3, Arhgap33, Ccdc66, Cpsf6, Frmpd4, Snhg11, Nsmaf, Cttnbp2, Ddx5, Eml5, Trank1, Gm10240, Pcmtd1, Kctd4, Kif5a, Lnpk, Kif5b, Slc25a46, Zfp280c, Hnrnpu, Ppfia2, Ccdc88a, Zdhhc20,
Pcmtd2, Cntrl, Thoc1, Myoc, Wsb1, Ppp3ca, Cep83, Agrn, Eogt, Gria2, Eps15, Zfp445, Tial1, Ddx17, Ly6h, Pde7a, Plcb4, Coro6, Dmtf1, Srsf5, Nbeal1, Tmem191, Bicd2, Spag9, Prpf39,
Grm5, Suz12, Ugt8a, Rsf1, Atxn2l, Trip11, Zmynd11, Zfp292, Hspa4l, Pcm1, Gm10221, Magt1, Srsf11, Cep135, mt-Co2, Ryr3, Lrrcc1, Nicol1, Zranb2, Cstf2, Nsd2, Pcsk1n, C1qtnf4, Hsp90aa1, Cfap69

Gene set: Sirt1 Neuromuscular Amyotrophic Lateral GSE106803 2
Study: GSE106803
